Organism: Homo sapiens
Source: ChEA3 benchmark signatures
Content: genes that go up after a single transcription factor is knocked out, knocked down or overexpressed (GEO study)

Genes (263):
AATF, ABHD5, ACSL4, ACTBP9, ADORA2B, AGO2, ANKRD1, ANKRD10, ARHGDIA, ARL6IP1, ASNS, ATF4, ATG2B, AUTS2, BAMBI, BCAR3, BIRC3, BNIP2, BRD1, CALR, CAMKMT, CAMTA2, CBFB, CBLL1, CCDC47,
CCDC85C, CCDC88C, CCNJ, CDC42EP1, CDK9, CEBPG, CENPT, CEP152, CEP83, CHAC1, CHD1, CHIC2, CITED2, CNN1, COL1A1, CPA4, CPOX, CTH, DAPK3, DAZAP1, DCP2, DDAH1, DKK1, DNAAF2, DNAJC2,
DOCK4, DSP, DUSP7, EFHD2, EFR3A, EGLN1, EPHA2, EPPK1, ERF, EYA4, F3, FBXL5, FGF2, FHOD3, FKBP10, FOSL1, FOXD1, FSTL3, FUT8, G6PD, GAPVD1, GATA6, GATAD2A, GLRB, GPRC5A,
HAUS6, HHAT, HHEX, HIRA, HMGA2, HNRNPH1, HNRNPH2, HNRNPL, HTR1D, HYI, IGF2BP2, IL11, IL32, INPP4B, INTS6, IRS1, JAG1, JMJD1C, KCTD3, KIF23, KLC2, KLF5, KMT5A, KPNA4, KRT14,
KRT16, KRT17, LARP6, LIF, LIPG, LMNB1, LONRF3, LSM12, LTBP2, MAMLD1, MAP4K3, MARS1, MAX, MAZ, MEX3C, MID1IP1, MRPL19, MRPL2, MRS2, MSL2, MYBL1, MYC, NEK7, NFE2L3, NID2,
NPM3, NR2F2, NRBF2, NUAK1, NUPR1, OLR1, OPN3, OTUD3, PAK1IP1, PANX1, PDAP1, PDIA3, PELI1, PEX5, PGAP6, PKD1P1, PLAGL2, PLCB4, PLK2, POLR1G, POPDC3, PPDPF, PPRC1, PRCC, PROSER1,
PRP4K, PRPF38B, PRPF39, PRR16, PSMD3, PSPH, PTBP3, PTHLH, PUS1, PXDC1, PXN, RAB11B, RALA, RAP2C, RAPGEF2, RASGRP1, RASSF1, RBM3, RBP1, RCC1, RLF, RNF146, RNF19B, RNF4, RP2,
RPIA, RPS6KA4, RRS1, RSBN1, SACS, SAP30L, SCG5, SCML1, SDAD1, SF3A2, SHB, SIRT1, SIX2, SKA1, SLC67A2, SLC7A11, SLC7A5, SMARCD1, SMN2, SMS, SMTN, SNAI2, SNAPC1, SNHG3, SNX16,
SOAT1, SOCS2, SOWAHC, SOX12, SOX17, SP3, SPATA2, SPSB1, SRRD, STC2, STRN4, SULT1E1, SUPV3L1, SYDE1, SYNE2, TAF1A, TAF5, TBCCD1, TET3, TFAP2A, TGFB2, TGIF1, TLN1, TMA16, TNFAIP6,
TNFRSF12A, TNFSF9, TPM4, TRAF4, TRIO, TSPAN14, TUFT1, TVP23B, UBE2S, UPF3B, USP24, USP32P2, UTP20, VEGFA, VLDLR, VPS54, VTI1B, WASF1, WDR43, WSB2, WWC1, XBP1, YOD1, YWHAE, ZBTB6,
ZC3H3, ZCCHC8, ZEB2, ZFP36L1, ZFP69B, ZFY, ZNF107, ZNF202, ZNF263, ZNF354A, ZNF557, ZSCAN16, ZYX

Experiment: HSF1 KD HUMAN GSE3697 CREEDSID GENE 783 UP
